# Methotrexate_NCI-H23

Organism: Homo sapiens
Source: Harmonizome dataset Tahoe Therapeutics Tahoe 100M Perturbation Atlas
Set type: drug perturbation
Association: gene-drug perturbation associations by differential expression of gene following drug perturbation
Measurement: gene expression by RNA-seq

Methotrexate perturbation in NCI-H23 cell line (Tahoe Therapeutics)

Increased expression (100):
HSP90AB1, AKAP12, PCBP2, TPM3, EEF2, MCL1, CSDE1, ERRFI1, TRIO, RPL3, RPS18, ENO1, RPS3, SNRNP200, HSP90B1, SLC2A3, HNRNPA1, NPM1, TPI1, MSN, SCD, YBX1, MACF1, HDGF, HNRNPU,
KTN1, HMGA1, LDHA, MYH9, CTNNA1, PGK1, DDX39B, RERE, DNAJC5, PFKP, PLEC, BAG6, PTMA, KRT18, DHFR, POTEF, KIF5B, SND1, ATXN1, UBE2H, CEP250, SET, UAP1, SPTBN1, PKM,
UBC, CRIM1, PDIA6, MYL6, CSNK1A1, RPS12, EEF1A1, APLP2, NFE2L1, CKAP5, KDM5B, DYNC1H1, PRELID2, SBF2, RBBP4, WASF2, TPM2, ADAR, RB1CC1, EPN2, RNPS1, ATP13A3, CEP192, CTTN, RPS7,
ARHGEF11, NAP1L1, RBFOX2, GRAMD1B, SRSF5, RSF1, CCNL1, CBX5, MDM2, BRD4, CDC50A, COPA, SYNE2, HNRNPH3, ZNF148, PPFIBP1, VIM, SRSF11, SUPT6H, CALR, HNRNPA3, GIGYF2, RPS4X, GNB1, DAZAP1

Decreased expression (100):
- GAPDH (glyceraldehyde-3-phosphate dehydrogenase)
- TFPI2 (tissue factor pathway inhibitor 2)
- OSMR (oncostatin M receptor)
- SLC38A2 (solute carrier family 38 member 2)
- KPNA4 (karyopherin subunit alpha 4)
- PHLDB2 (pleckstrin homology like domain family B member 2)
- TPT1 (tumor protein, translationally-controlled 1)
- IMMP2L (inner mitochondrial membrane peptidase subunit 2)
- FBXO11 (F-box protein 11)
- ACTG1 (actin gamma 1)
- ARPC2 (actin related protein 2/3 complex subunit 2)
- NABP1 (nucleic acid binding protein 1)
- RPS15 (ribosomal protein S15)
- EGR1 (early growth response 1)
- TAS2R14 (taste 2 receptor member 14)
- RIMS2 (regulating synaptic membrane exocytosis 2)
- NIPBL (NIPBL cohesin loading factor)
- BPTF (bromodomain PHD finger transcription factor)
- CDK17 (cyclin dependent kinase 17)
- DNAH14 (dynein axonemal heavy chain 14)
- FUS (FUS DNA/RNA binding protein)
- GPHN (gephyrin)
- PNPT1 (polyribonucleotide nucleotidyltransferase 1)
- ZFR (zinc finger RNA binding protein)
- PLSCR1 (phospholipid scramblase 1)
- TM4SF1 (transmembrane 4 L six family member 1)
- IER3 (immediate early response 3)
- MAP3K2 (mitogen-activated protein kinase kinase kinase 2)
- DOCK3 (dedicator of cytokinesis 3)
- VCL (vinculin)
- ATF6 (activating transcription factor 6)
- THSD4 (thrombospondin type 1 domain containing 4)
- SRGAP1 (SLIT-ROBO Rho GTPase activating protein 1)
- IL6ST (interleukin 6 cytokine family signal transducer)
- RPL35A (ribosomal protein L35a)
- SRP72 (signal recognition particle 72)
- CDK12 (cyclin dependent kinase 12)
- TXNRD1 (thioredoxin reductase 1)
- NCOA7 (nuclear receptor coactivator 7)
- ZNFX1 (zinc finger NFX1-type containing 1)
- NFE2L2 (NFE2 like bZIP transcription factor 2)
- BMAL2 (basic helix-loop-helix ARNT like 2)
- PARP14 (poly(ADP-ribose) polymerase family member 14)
- WNT2B (Wnt family member 2B)
- EIF2AK2 (eukaryotic translation initiation factor 2 alpha kinase 2)
- BRAF (B-Raf proto-oncogene, serine/threonine kinase)
- CCDC91 (coiled-coil domain containing 91)
- RPL36A (ribosomal protein L36a)
- HMGA2 (high mobility group AT-hook 2)
- EIF4G3 (eukaryotic translation initiation factor 4 gamma 3)
- GPATCH8 (G-patch domain containing 8)
- RPS21 (ribosomal protein S21)
- TRPC4AP (transient receptor potential cation channel subfamily C member 4 associated protein)
- JMJD1C (jumonji domain containing 1C)
- RAB7A (RAB7A, member RAS oncogene family)
- HSPA5 (heat shock protein family A (Hsp70) member 5)
- RIGI (RNA sensor RIG-I)
- CMSS1 (cms1 ribosomal small subunit homolog)
- HLA-B (major histocompatibility complex, class I, B)
- VDAC1 (voltage dependent anion channel 1)
- IGF1R (insulin like growth factor 1 receptor)
- SENP6 (SUMO specific peptidase 6)
- CRK (CRK proto-oncogene, adaptor protein)
- MYL12B (myosin light chain 12B)
- CCT8 (chaperonin containing TCP1 subunit 8)
- STAT1 (signal transducer and activator of transcription 1)
- USP34 (ubiquitin specific peptidase 34)
- EXOC4 (exocyst complex component 4)
- MORF4L2 (mortality factor 4 like 2)
- CLTC (clathrin heavy chain)
- YAP1 (Yes1 associated transcriptional regulator)
- PRH1 (proline rich protein HaeIII subfamily 1)
- ARMH4 (armadillo like helical domain containing 4)
- ELL2 (elongation factor for RNA polymerase II 2)
- SMURF2 (SMAD specific E3 ubiquitin protein ligase 2)
- VPS13B (vacuolar protein sorting 13 homolog B)
- ZNF207 (zinc finger protein 207)
- TUSC3 (tumor suppressor candidate 3)
- STC1 (stanniocalcin 1)
- PHF14 (PHD finger protein 14)
- ZC3HAV1 (zinc finger CCCH-type containing, antiviral 1)
- ANKS1B (ankyrin repeat and sterile alpha motif domain containing 1B)
- CAPZA1 (capping actin protein of muscle Z-line subunit alpha 1)
- RPL38 (ribosomal protein L38)
- ZSWIM6 (zinc finger SWIM-type containing 6)
- TRIM56 (tripartite motif containing 56)
- PDE10A (phosphodiesterase 10A)
- MMP12 (matrix metallopeptidase 12)
- STAU1 (staufen double-stranded RNA binding protein 1)
- RPL26 (ribosomal protein L26)
- EXOC6B (exocyst complex component 6B)
- TFPI (tissue factor pathway inhibitor)
- CALM2 (calmodulin 2)
- RPL6 (ribosomal protein L6)
- ATG7 (autophagy related 7)
- PHIP (PHIP subunit of CUL4-Ring ligase complex)
- MYL12A (myosin light chain 12A)
- MYSM1 (Myb like, SWIRM and MPN domains 1)
- CD2AP (CD2 associated protein)
- EHBP1 (EH domain binding protein 1)
